RNF141
Homo sapiens, CM4AI KOLF21J CRISPRi Gene Perturbation Atlas, Harmonizome

Up-regulated genes (205):
RGS13, HSPBAP1, ABHD4, TOB1, HHIPL2, CELA1, MFAP5, CD2BP2, CNTN6, SLC1A5, NPPA, NDUFAF4, PI16, H2AC15, CLEC12A, CH25H, CNNM2, SEL1L2, OR56A5, TMCO5A, DNMT3L, ADAM29, FOXD1, SPMAP2L, H3C14,
IRX1, DSTYK, NOMO1, CLEC4G, ABTB1, SH2D1B, FGD2, VSIG2, NSG1, CAVIN2, HPR, PPP1R27, CEBPA, C22orf31, TBC1D3B, WRAP73, MS4A3, SLC6A20, ABCG5, NUP43, SKAP1, VSX1, NPIPA3, DRC11L, CLEC2B,
WNT2, PEDS1, CYP4F22, SBSN, ZNF132, ASDURF, LMOD2, UCP3, CXCL1, CHRNA1, C1GALT1C1, ACSM4, IL36R, TMEM179, SLC26A1, ACR, STX11, WASHC5, VTN, CLPTM1L, AGR2, LY6G6C, ZFC3H1, GLRX5, XKR8,
RS1, CLCF1, TLR4, CLNK, MGP, PDCL3, NNMT, KRT10, GABRR1, GOLGA8T, CSF1R, CACNA1S, KCNK9, PPP1R13B, OR52P1, BANF2, SLC22A14, ZCCHC4, DUOX2, PPP4C, C1orf162, CHD4, SLA, DDX4, ENAM,
OR51B5, ARHGAP11B, TXNDC15, NFE2L3, ZNF630, LRIT3, PRELID2, CD226, ANKEF1, TLR1, RERGL, OR9A4, GNG12, AREG, CLDN2, VSIR, HNF4A, ECM1, LHFPL4, TIMD4, RFX6, STING1, DEFB1, C15orf62, CEACAM5,
AADACL3, TEX26, MRM2, NPIPB8, SLC38A1, KRT4, NLRP9, OCSTAMP, CFB, FOXA1, C5orf46, TRPM2, DDX53, LAMP3, ZMYND10, CD300LG, CHI3L2, UBA2, KLK3, CYSLTR1, ALB, UGT2B10, POTEC, HSD17B1, HPRT1,
EN2, FRA10AC1, C3orf22, HIGD2B, BSX, PCDHGB4, DNAJC22, YIPF7, RGS9BP, ZNF503, TIMM21, TRIM26, ABRA, NPAP1, ABCA8, BTAF1, HTD2, ETFA, KMT5C, SEC14L3, CPHXL2, CLEC5A, SBK3, UTS2B, SST,
ERICH3, TUSC3, TOLLIP, BLTP3A, ITGBL1, WDFY4, RFC4, RHCG, DMRTA1, EDN1, PCDHGB3, GJD2, SGMS2, EFCAB3, CRHBP, PDF, IL1B, PTPRC, PAX4, IGF1, ADAP1, SYT15, MGAM2, NKPD1, NPSR1,
TBX19, ATP1B4, CER1, B4GALNT1, TRPM7
